Organism: Homo sapiens
Source: Enrichr library LINCS L1000 Chem Pert
Set type: genes differentially expressed after treatment with a drug or compound
Resource: https://clue.io/

Up-regulated or higher (94):
- AP1S1 (adaptor related protein complex 1 subunit sigma 1)
- BEST2 (bestrophin 2)
- ANXA2 (annexin A2)
- ARL4C (ARF like GTPase 4C)
- P4HTM (prolyl 4-hydroxylase, transmembrane)
- PTPRF (protein tyrosine phosphatase receptor type F)
- EPB41L1 (erythrocyte membrane protein band 4.1 like 1)
- ATAD2 (ATPase family AAA domain containing 2)
- NPTN (neuroplastin)
- ALDH7A1 (aldehyde dehydrogenase 7 family member A1)
- C1QA (complement C1q A chain)
- CA5BP1 (carbonic anhydrase 5B pseudogene 1)
- APBA1 (amyloid beta precursor protein binding family A member 1)
- GP2 (glycoprotein 2)
- DKC1 (dyskerin pseudouridine synthase 1)
- GNAQ (G protein subunit alpha q)
- MAP3K4 (mitogen-activated protein kinase kinase kinase 4)
- LDAH (lipid droplet associated hydrolase)
- CPNE6 (copine 6)
- TLL2 (tolloid like 2)
- BZW1 (basic leucine zipper and W2 domains 1)
- CCT8 (chaperonin containing TCP1 subunit 8)
- C6orf120 (chromosome 6 open reading frame 120)
- LAP3 (leucine aminopeptidase 3)
- ZNF586 (zinc finger protein 586)
- C1orf35 (chromosome 1 open reading frame 35)
- CCNA1 (cyclin A1)
- C1QB (complement C1q B chain)
- NRG1 (neuregulin 1)
- CHRDL1 (chordin like 1)
- APOE (apolipoprotein E)
- ANKRA2 (ankyrin repeat family A member 2)
- CCR3 (C-C motif chemokine receptor 3)
- AMT (aminomethyltransferase)
- CXCL3 (C-X-C motif chemokine ligand 3)
- EPS8L1 (EPS8 signaling adaptor L1)
- TEDC2 (tubulin epsilon and delta complex 2)
- CDKN2A (cyclin dependent kinase inhibitor 2A)
- ARHGAP33 (Rho GTPase activating protein 33)
- EDA (ectodysplasin A)
- CCNA2 (cyclin A2)
- DNASE1L3 (deoxyribonuclease 1L3)
- LYN (LYN proto-oncogene, Src family tyrosine kinase)
- CEP72 (centrosomal protein 72)
- CTSS (cathepsin S)
- ADH5 (alcohol dehydrogenase 5 (class III), chi polypeptide)
- CA9 (carbonic anhydrase 9)
- ACRV1 (acrosomal vesicle protein 1)
- FCGR2C (Fc gamma receptor IIc (gene/pseudogene))
- GOLGB1 (golgin B1)
- TMEM97 (transmembrane protein 97)
- MELK (maternal embryonic leucine zipper kinase)
- GPX1 (glutathione peroxidase 1)
- ZNF91 (zinc finger protein 91)
- FBXL14 (F-box and leucine rich repeat protein 14)
- COL11A2 (collagen type XI alpha 2 chain)
- DPT (dermatopontin)
- EN1 (engrailed homeobox 1)
- EXOG (exo/endonuclease G)
- PLS1 (plastin 1)
- AAK1 (AP2 associated kinase 1)
- NNT (nicotinamide nucleotide transhydrogenase)
- GRTP1 (growth hormone regulated TBC protein 1)
- DSG2 (desmoglein 2)
- ATXN2L (ataxin 2 like)
- CRISP1 (cysteine rich secretory protein 1)
- ARID1A (AT-rich interaction domain 1A)
- NEU2 (neuraminidase 2)
- CALCRL (calcitonin receptor like receptor)
- CCDC144A (coiled-coil domain containing 144A)
- CA12 (carbonic anhydrase 12)
- ERV3-2 (endogenous retrovirus group 3 member 2)
- BSPRY (B-box and SPRY domain containing)
- ARHGAP35 (Rho GTPase activating protein 35)
- ABCA5 (ATP binding cassette subfamily A member 5)
- DAG1 (dystroglycan 1)
- ARHGAP28 (Rho GTPase activating protein 28)
- CHMP6 (charged multivesicular body protein 6)
- APBB2 (amyloid beta precursor protein binding family B member 2)
- RPS6KA1 (ribosomal protein S6 kinase A1)
- ARF3 (ARF GTPase 3)
- COL18A1 (collagen type XVIII alpha 1 chain)
- CUL4B (cullin 4B)
- CELSR3 (cadherin EGF LAG seven-pass G-type receptor 3)
- HNRNPA3 (heterogeneous nuclear ribonucleoprotein A3)
- ISOC1 (isochorismatase domain containing 1)
- ACTL7A (actin like 7A)
- CD44 (CD44 molecule (IN blood group))
- SPAG7 (sperm associated antigen 7)
- NOTCH1 (notch receptor 1)
- CALM1 (calmodulin 1)
- F10 (coagulation factor X)
- AP1G2 (adaptor related protein complex 1 subunit gamma 2)
- APIP (APAF1 interacting protein)

Down-regulated or lower (93):
CLCNKB, PAFAH1B1, AKT1, APAF1, CTDSPL, CHML, CHD3, MAPKAPK2, KRT31, HNRNPH2, SMNDC1, OXCT1, CROCC, DEGS1, ASPN, AGK, DCAF11, AAAS, CDV3, MARS1, HBB, ACTR5, KNG1, CRBN, AP2S1,
DBP, CYP2A7P1, LINC01565, BMAL1, CDKN2D, STAT5B, ACTR2, BUB1, CCZ1, AURKA, CD84, NUP210, ELK4, NAV2, ARID4B, KARS1, KCNJ14, DNMBP, CSNK1A1, FRMPD4, CADM4, KCNJ13, EZR, LSR, AOX1,
EIF5A, MYL9, CDC14B, OXA1L, HILPDA, KDELR2, YRDC, AASDHPPT, METRN, DNAH17, DMAC2L, CTDSP2, VPS72, CLEC7A, ATP2A3, DIAPH1, GAPDH, CCNC, GPR161, RFX5, BPHL, CCNH, BRD3OS, RAP1GAP, APC2,
ASGR1, TRMT5, DNAJC4, PCM1, CASP3, HRC, TUBB6, MMP2, DAXX, TRAPPC6A, DFFA, UBE2L6, FMO2, DSP, ARHGAP33, ATXN1, ING1, COA1

Set: CPC011 VCAP 6H-vorinostat-10.0
